Set: GSE171572_0_v_2_tp53_human
Species: Homo sapiens
Database: Harmonizome dataset RummaGEO Gene Perturbation Signatures
Description: mcf10a pten ko mock ( / ) untreated cell line catalog # sigma aldrich (catalog clls1046) cells vs mcf10a p53 ko mmc tp53 ( / ) 0.5 mm methyl methanesulfonate 3 hours cell line catalog # sigma aldrich (catalog clls1045) cells (RummaGEO, )
Study: GSE171572
Link: https://rummageo.com/term-search?q=GSE171572
Set type: gene perturbation
Association: gene-gene perturbation associations by differential expression of genes across RNA-seq samples from NCBI GEO
Measurement: gene expression by RNA-seq

Increased expression (1095):
ZNF778, ZNF583, H3-3B, MRC2, RBSN, ADGRG1, TICAM1, BOD1L1, PUF60, RPAP2, PMAIP1, CHIC2, MSL3, WDR1, CATSPERQ, UNC13D, C1orf52, NIPA1, TDRD5, PTGER4, ZNF93, CLDN7, IRF9, SPOCK1, LAP3,
EXOC8, ANGEL2, SLC20A1, TAGLN, ZNF530, PTMS, STIM2, GP1BA, LMO4, CCDC190, KLHL36, ZNF528, KIF26A, GGT5, FOXA1, SMIM13, UTP23, KHDRBS3, PGA4, LAG3, ZNF436, AOAH, RAB5A, CXADR, KLHL24,
TSC22D2, TMED7-TICAM2, IRX4, RASL11B, PI4K2B, EIF4ENIF1, TAF5L, ADAM19, THAP10, PRELID3A, SAMD8, SLC27A6, ANTXR2, S100PBP, TMEM176B, CSGALNACT1, CEMIP2, FOXJ2, ZNF721, SPSB1, ZP4, AMMECR1L, FERMT2, TFPI, ACTG1,
ITGA4, ZNF699, ZNF669, MARCKSL1, ZNF140, ARHGAP44, GUCY1A1, NPRL2, NEK2, RTKN2, SERPINA6, ARL6IP6, LIMS2, CLSTN3, SIX4, USP11, PKIB, ADRA2C, GRAMD2B, BRPF3, S1PR3, OCLN, MASTL, INHBC, LINGO2,
PPFIA2, ZNF283, MAP1LC3B, PYCARD, SLC49A3, POLR3D, LRP12, WT1, SNED1, DBR1, VRK2, EAPP, ZNF251, PDE10A, ZNF549, ZNF551, DIP2C, DOK3, RASSF9, TMEM65, ZNF134, ADGRA3, NFE2L2, HIF1A, PPIF,
PCMTD1, SPOP, ZNF365, GAN, ACOX3, ZFYVE21, ZNF222, CHD1, DAND5, SIRT1, GRK4, TIMP1, GRB7, TUBB3, CAST, BCAM, L3MBTL1, PCF11, ZNF670, STX18, TMEM47, ATXN2L, RHBDL1, HTR2B, ZNF718,
MAP2K6, NCOA1, SPATA31A6, ZNF621, LAMP3, LGR5, ZBTB10, PLCB1, RANBP9, DNAJB12, FOXI3, LARGE2, UBALD1, KPNA5, FOXD4L1, PPARGC1A, ARL5B, SLC9A2, FARP1, PLPP7, MED28, CXorf49B, ZNF331, SLC12A3, MYLK4,
EVC2, BTN2A1, BPHL, COG2, WWTR1, KIF27, PPP2R3B, ANAPC4, DGKQ, LONRF3, ORC6, RNF139, CBX4, PCGF2, ZFP41, COX19, AXIN1, ATN1, YIPF4, ONECUT3, GPR141, PHAX, ZNF697, SRSF12, TSC1,
ZBTB21, JUN, PLCL1, ZSWIM6, RC3H2, ZNF562, GPM6B, JDP2, CHSY3, SYK, CBX5, SHROOM1, MLLT6, PRPF40A, ZNF223, TRMT44, OLAH, SERINC2, MED10, SEZ6L2, DDIT3, MAN1A1, FBXO41, MIA3, RAB21,
RFWD3, NAA60, UBE2W, LRRC14, PRPF38B, ZBTB37, ZBTB35, BTBD19, ATP5ME, RNF4, SOWAHC, PTPRD, PTGFR, L1CAM, SOCS3, GOLGA8R, NRBF2, LRRC75B, CLIP2, SERTAD4, ZNF595, ARHGEF16, IDS, HPS4, HIVEP1,
CYLD, ZNF416, SLC9A7, CHST7, DNAJC27, HAPSTR1, ZNF527, SCCPDH, FZD7, PRDM8, SNRNP48, ZNF420, ZNF703, ARAP2, GSTT2B, IL27RA, SMCR8, FBXO34, MYEF2, ALG10B, NR2F1, DCP1B, ID4, GADD45A, NKX6-1,
GFUS, NELFA, C1orf35, MAFG, MRPS18B, SDCCAG8, SMARCA1, ZNF558, FHL2, KLRC2, USP48, TAL1, ZBTB46, VEGFA, ITGA5, SLC35B3, RHOH, VCPIP1, SLC1A1, CCDC137, FAM107B, CSGALNACT2, IL1B, SLC6A4, PINX1,
SIPA1, SH3BP2, DUSP10, EXOSC4, CSRNP1, GPN2, CHAC1, ZNF761, STAC, DOP1B, FAM193A, SQOR, LYPLAL1, ALKBH1, WAC, BLOC1S5, LRIG1, COMMD5, HERC2, GFOD1, ZFYVE27, CHMP1B, SAA4, FEM1C, MIS12,
NACAD, CADPS2, ZFP30, LPAR4, CAB39, SPTAN1, FAF2, DLL4, ENTREP1, C2orf42, MARVELD3, ZBTB43, ZNF350, PACRGL, SNAP29, ABL2, TSLP, PCSK1, FOXD2, APOLD1, ATOSA, PPP1R15B, TENM2, OBSL1, PTN,
GINM1, EEF1A2, MAPKAPK2, LARGE1, ABHD5, ERRFI1, AARD, GOLGA8J, LCP2, NEGR1, BLTP3A, HCLS1, ZCCHC8, NTN1, HBEGF, DCAF10, ZNF136, CTDSP2, SLBP, ZNF790, MIER3, PTHLH, CARMIL2, IRF6, JOSD1,
TXNL4B, WNK2, EBAG9, UNC5D, TOPORS, CTBP1, PCDHA3, MRFAP1, ERVW-1, TRABD2A, DDR1, RECQL, LRRC66, APOBEC2, DMRT1, ZNF770, GNL1, GPR137B, TUBB2A, IL2RA, OBSCN, CSRNP2, RPP40, TRIM38, TRIM11,
H3C13, RPL39L, ZNF410, RAB3IP, CCPG1, PLEKHA4, ZNF260, DOCK10, KLF6, CCDC174, ZNF8, EFCAB13, SIX2, PTAR1, CEP170, SREK1IP1, CES1, LUC7L, C1orf74, MSX1, FAM171B, DIRAS1, MCUR1, FOSL2, FOXF2,
SAMSN1, NABP1, C10orf88, RAB7B, ZXDB, CYP4X1, C3orf62, OSGIN1, PDLIM4, TMEM14B, FAM8A1, ITGAV, LRRC42, AGO2, BTG1, TCEA3, GPR155, CCNT1, AFDN, OXR1, EPG5, COL1A1, DAPK3, SERPINE1, RIOK1,
KIF13B, CCDC149, MYT1, RNF19A, BCL10, CHML, ZNF24, ZUP1, EIF5, ZC3H14, CNIH4, RASSF1, VPS39, ARMC5, ZNF550, RIPK1, FBXO32, ZNF189, CENPO, CLDN9, DEGS1, FMR1, FAM229A, ADTRP, ASB1,
TMEM129, RND3, DBNDD1, SPINK13, OR10A6, WRNIP1, TRIM47, MYSM1, PXDN, IQGAP2, CNST, IDO1, PKD1, HMCES, BHLHE40, IARS2, ZNF623, ACSF2, DCAF12, KRABD5, FBXO28, CSNK1A1, AZIN1, ECPAS, ZNF32,
ATXN7L3, NFX1, DPP8, RNF113B, DPYD, NTNG2, ADD1, PRKAR2B, ZNF768, BLOC1S4, ETV3, NDOR1, EYA1, EP300, FURIN, TAPT1, PDPK1, SH3BP5L, TMCC2, LIFR, EXOSC6, ZNF160, PPP1R10, PRR20G, ZNF646,
FAM171A2, GKAP1, MRNIP, ZC3H8, CENPQ, CAMKK2, MEF2A, ATXN1L, PIGG, ZNF26, IRF2BP2, AFF2, ZNF165, RAB39B, TANK, CSRP1, HAUS3, CDYL, SERTAD3, ZFP90, CGGBP1, LDLR, DSTYK, EPPK1, IL11,
CYTH1, SRP9, VIM, EPC2, ACOT2, CXCL5, SH3PXD2B, ZNF200, FBXL20, ZNF28, ETS2, TRIM36, SMYD4, VCL, TBX2, PPP1R9A, BAG5, TBC1D14, SPINT1, CFH, WDR45B, SESN2, TPM1, CLDN23, SMAD9,
ANKRD53, ZBTB41, BTBD7, VGLL3, ZNF367, RDH14, GNAL, RUMY1, ZNF181, PPM1E, GOSR1, RGS3, DEPP1, GPR37, ZNF829, RNF182, VPS37A, ZNF605, DLX2, FAM184A, ACSL4, DNAJC22, LIF, YRDC, MPP3,
MYOT, ZC2HC1A, LRPAP1, RNF44, UBAP1L, SOX4, LTBP3, NOP14, UBC, ODF2L, TMCC3, IQSEC1, ADAMTS15, UROD, NVL, CDK11B, TUG1, FGL1, TOP3B, NRCAM, RELL1, PHF13, FGFRL1, CDCP1, EXO5,
CNTN3, CAMTA2, SEMA3A, SEMA3B, DYNC1LI2, GBP1, ZNF496, ZFYVE26, ECI2, USP53, TOR1AIP2, ITGB6, ST3GAL5, ZNF141, GTPBP2, RIOK3, PNRC1, MYO10, CRIP2, TRIM35, RAB28, SH3TC1, NCOA2, DCAF7, NRIP1,
SLC75A1, KCTD10, ATG12, AKIRIN1, NCOR2, RAB40B, ZDHHC21, RALGPS2, RNF34, MSL3B, ZNF256, JRK, USP49, PTPN21, P2RX2, ZNF732, ZNF695, EPB41L5, ZBTB6, ZKSCAN2, ITPRID2, ZDHHC4, CELSR2, MAFF, TOMM20,
ZNF234, KCND1, HECA, SLC30A1, ZNF419, COL6A3, PTCD2, ATG101, VNN1, SMPDL3B, YIPF6, MOAP1, RASGEF1B, LRATD2, SLC15A4, SYT14, PSEN1, RFLNB, FEM1B, LONP1, H4C15, HSD17B2, TFB2M, RHOBTB1, SMOC1,
SLU7, ZNF319, SOX2, NRG2, MEX3C, SAP30BP, OTUD7B, DAPP1, CLRN1, TRNAU1AP, ZNF620, RUNX1, LNX1, PCGF3, FAM110C, NAB2, SNX30, ZNF597, C6orf62, PLEKHO1, NDEL1, USP43, IL4R, EPHB2, MAF1,
WDR26, CHSY1, CTNNB1, DAXX, NDUFA2, STX11, KRT81, ZNF570, FNDC5, RCOR3, FBXO30, PIK3C3, FOXC1, TBP, STC2, MMP16, LRCH3, MOXD1, PTEN, GRPEL1, ZNF461, ZKSCAN3, STK38L, ENAH, SLC67A2,
NDUFAB1, ZDHHC23, ARPC5L, UBAP1, GRPEL2, NSD2, SERPINA1, NOSTRIN, FOXO6, PNPLA4, RAB4A-AS1, DUXA, BPNT1, DEK, MAP3K20, EEF1E1, FBXL5, OSBPL6, MEX3B, SEMA7A, ADPRHL1, DHX40, CSNK1D, ATXN1, FMNL1,
KDM6B, ANGPT1, ZMYM1, ZBTB49, TJP1, ZNF250, MAP3K14, RECQL4, NUP153, PLEKHF2, CNEP1R1, DTL, PHLPP2, ZBTB20, MRM3, SCN1B, SUN2, GLCCI1, ZCCHC4, CDC42EP3, NANOS1, RBM34, SOD2, BNIP3L, RBPJ,
SERINC1, BTN2A2, INSR, RRAGC, CAMK2N1, POLR3C, SEC14L1, FAM194C, MESD, SEC14L2, ZNF687, ZBED11, CHRNA9, BCL2L10, BSPRY, DCUN1D4, DUSP22, PSMG4, ELP2, ZNF813, ABCA10, ALDH5A1, DPYSL3, B3GALNT2, RYR2,
KLHL28, FAM53C, ACBD3, ZNF84, YY1AP1, DTNBP1, RIPOR2, ZNF268, CTSB, AHCTF1, NUP210, ADAMTSL4, E2F3, KLHL3, CCDC60, CCN2, ARF6, CPEB2, TAF7, SDE2, CD109, UBALD2, IFFO2, RNF141, WNT9A,
PGM2, FABP3, USP22, ZNF45, TSFM, ARC, GUF1, MMP28, H2BC21, TRIM39, NFIL3, CCNJL, EXO1, PSMD6, BRWD1, ANKLE2, TOB2, ZNF766, CTNNA1, MAEA, R3HCC1L, TNIP2, PMPCA, KCTD5, CCDC68,
YIPF5, ZNF506, SLC16A8, EIF2D, CXXC5, ZNF354C, ZC3H4, CCSAP, TMPRSS3, CAPN13, NEMP1, GTF2H5, NIPAL1, NOP10, TMEM170B, ULK1, DNASE1, IL37, DCAF16, CDH2, ADCY6, CARD19, RHOB, CDC42BPB, POLGARF,
SH3BP1, GABRQ, TMEM14C, BLZF1, ARL8A, COA8, ATF4, AKR7L, DHX15, MKRN2, GLIPR1, ZNF274, HNRNPA0, FOXC2, SLC66A1, HEY1, C6orf89, ARHGAP39, H2BC4, SOX13, PXDC1, PCDHA6, KLF4, B4GALT1, ZKSCAN8,
KIAA0232, ZNF142, HOXB13, C5orf24, ADGRB1, NME8, CCR5AS, MIB1, AFAP1, MCAM, NWD1, SOCS6, NKX3-1, PDGFD, SEPSECS, ICAM1, DCP1A, SHISA2, CACUL1, ADAM12, SETX, CXCL8, FBXO48, ZNF155, DCLRE1B,
SEMA4C, EPS8, AKIRIN2, TCEANC2, FOXL1, ERCC4, CCNT2, ZNF16, TACC3, TAS2R4, RNF150, SLFN5, SNORC, MYO5C, LYPD6, ZNF510, DERL1, ZNF880, GPC4, TXNDC5, PRKAA2, DND1, MRTFB, ZNF571, TNS2,
SLC38A1, IFNLR1, TYW5, AFF4, POFUT4, ZNF7, ERO1B, LYST, RABIF, TP53BP2, MNS1, AWAT2, LEPROT, ZDBF2, YPEL5, FAM50B, PPP1R26, DDX5, SMG5, BROX, LRFN1, MED24, ZNF529, ADD3, INHBE,
CACNB4, ARIH2, RAB27A, MANEAL, ZFYVE19, RNF25, TIMM23B, SCRN3, ZNF426, TUFT1, MACIR, FBRS, NEO1, SCAND3, MRFAP1L1, AKT3, TIPE3, CSRNP3, ZIM3, RNF103, TBCE, LYAR, NSMCE1, NOL7, AMH,
PXK, SATL1, ANKRD63, TRAF3IP3, PPP1R3B, AUTS2, SLC7A6OS, FYCO1, GGNBP2, C3orf52, GGPS1, CLEC1B, ZNF704, GDAP1L1, MYPN, SLC25A25, PLEKHA6, SIRT5, TDRP, C1orf198, ZNF548, ARHGEF40, KANSL2, NLGN4X, ASAP3,
GABRA2, UNG, LGALS12, SERPINB6, C3orf80, MAPK4, POLR2A, PRR16, RGS17, TNFRSF13C, MIMS1, PDLIM7, ZNF75A, ZNF284, AGO4, THAP2, ZNF592, SNCG, PARD6G, ZNF585A, RCAN2, GPATCH2, IGF2R, SIAH1, MFHAS1,
LY6G5B, CDC42EP1, LETM1, SULT1E1, ATXN7, MYLIP, CEMIP, TADA2B, MBOAT1, TMEM128, CD86, KRT8, EAF1, MXD1, ZBTB1, UBR5, PIK3CA, VPS26C, UTP25, UVSSA

Decreased expression (112):
ADARB2, AHCYL2, AHNAK, AKT2, ALKBH3, AMOTL1, AP1S1, AP3B2, ARAP1, ARCN1, ASXL1, ATP6V0E2, BZW2, CANX, CAPN1, CARM1, CCNYL1, CPT1A, DDB2, DNAJC15, EGFR, EIF3B, EIF3K, ENTPD6, FAT1,
FBXO22, FKBP9, FUCA1, FYTTD1, GALNT10, GLB1L2, GLYAT, GYS1, HHLA1, HMBS, HNRNPUL1, HOXA10, HOXA11, HSD17B12, HSPBP1, INPP5D, ITPK1, JMJD8, KANK1, KAZN, LIMCH1, LRRC61, MRPL32, MTA2, MTCH2,
MTMR1, MUSK, NDUFS3, NUCB2, NUDT15, NUMA1, OGDH, P3H2, PARVA, PDCD2L, PHRF1, PIGU, PLCD3, PLEKHG3, PODXL2, PPP1CA, PPP5C, PROCR, PRPF19, PRPF31, PRPF6, PSMA1, PTDSS2, PYGL, RASSF3,
RPLP2, RPS13, RPS15, RPS3A, RPUSD4, SEC14L3, SEM1, SFRP1, SH3PXD2A, SIPA1L3, SLC10A7, SLC16A7, SLC35E1, SLC5A6, SLCO1B1, SMARCA4, SNX13, SNX5, SPATA18, SUCLA2, SYN3, TBC1D30, TIMP3, TM7SF3, TMEM109,
TMEM126A, TMEM126B, TMEM131L, TMEM230, TMEM41B, TMEM9B, TNK2, TP53, TRIM44, TRIM5, UBE2C, ZMIZ2
